Organism: Homo sapiens
Source: Harmonizome dataset NIBR DRUG-seq U2OS MoA Box Gene Expression Profiles
Set type: drug perturbation
Association: gene-drug perturbation associations by differential expression of gene following drug perturbation
Measurement: gene expression by RNA-seq

Increased expression (114):
- PGP (phosphoglycolate phosphatase)
- CDC20 (cell division cycle 20)
- LSM7 (LSM7 homolog, U6 small nuclear RNA and mRNA degradation associated)
- ELOB (elongin B)
- NDUFA11 (NADH:ubiquinone oxidoreductase subunit A11)
- LGALS1 (galectin 1)
- RPL28 (ribosomal protein L28)
- MYL6 (myosin light chain 6)
- FAU (FAU ubiquitin like and ribosomal protein S30 fusion)
- RPS28 (ribosomal protein S28)
- RPL18 (ribosomal protein L18)
- VIM (vimentin)
- URGCP-MRPS24 (URGCP-MRPS24 readthrough)
- RPS9 (ribosomal protein S9)
- COX5B (cytochrome c oxidase subunit 5B)
- RPL35 (ribosomal protein L35)
- COX8A (cytochrome c oxidase subunit 8A)
- POLR2L (RNA polymerase II, I and III subunit L)
- C12orf57 (chromosome 12 open reading frame 57)
- RPLP1 (ribosomal protein lateral stalk subunit P1)
- UBC (ubiquitin C)
- S100A6 (S100 calcium binding protein A6)
- ZNF90 (zinc finger protein 90)
- RPLP2 (ribosomal protein lateral stalk subunit P2)
- RPS5 (ribosomal protein S5)
- S100A11 (S100 calcium binding protein A11)
- UQCR11 (ubiquinol-cytochrome c reductase, complex III subunit XI)
- RPS16 (ribosomal protein S16)
- COX6B1 (cytochrome c oxidase subunit 6B1)
- UQCRQ (ubiquinol-cytochrome c reductase complex III subunit VII)
- EIF3K (eukaryotic translation initiation factor 3 subunit K)
- ZNF740 (zinc finger protein 740)
- SNU13 (small nuclear ribonucleoprotein 13)
- TIMP1 (TIMP metallopeptidase inhibitor 1)
- ROMO1 (reactive oxygen species modulator 1)
- FBL (fibrillarin rRNA 2'-O-methyltransferase)
- NDUFB7 (NADH:ubiquinone oxidoreductase subunit B7)
- IFI27L2 (interferon alpha inducible protein 27 like 2)
- DCXR (dicarbonyl and L-xylulose reductase)
- ISG15 (ISG15 ubiquitin like modifier)
- DDTL (D-dopachrome tautomerase like)
- GSTP1 (glutathione S-transferase pi 1)
- SSR4 (signal sequence receptor subunit 4)
- HSPB1 (heat shock protein family B (small) member 1)
- NDUFS7 (NADH:ubiquinone oxidoreductase core subunit S7)
- C19orf33 (chromosome 19 open reading frame 33)
- NDUFA2 (NADH:ubiquinone oxidoreductase subunit A2)
- SNRNP25 (small nuclear ribonucleoprotein U11/U12 subunit 25)
- NDUFB11 (NADH:ubiquinone oxidoreductase subunit B11)
- EIF3G (eukaryotic translation initiation factor 3 subunit G)
- COX4I1 (cytochrome c oxidase subunit 4I1)
- UXT (ubiquitously expressed prefoldin like chaperone)
- PSMB6 (proteasome 20S subunit beta 6)
- RNASEH2A (ribonuclease H2 subunit A)
- MRPL52 (mitochondrial ribosomal protein L52)
- GSTO1 (glutathione S-transferase omega 1)
- RPS15 (ribosomal protein S15)
- UPP1 (uridine phosphorylase 1)
- UBA52 (ubiquitin A-52 residue ribosomal protein fusion product 1)
- GADD45GIP1 (GADD45G interacting protein 1)
- POP7 (POP7 ribonuclease P/MRP subunit)
- MRPL51 (mitochondrial ribosomal protein L51)
- RPS11 (ribosomal protein S11)
- ZNF593 (zinc finger protein 593)
- S100A9 (S100 calcium binding protein A9)
- NDUFS4 (NADH:ubiquinone oxidoreductase subunit S4)
- VPS28 (VPS28 subunit of ESCRT-I)
- S100A2 (S100 calcium binding protein A2)
- RPL12 (ribosomal protein L12)
- PSMB5 (proteasome 20S subunit beta 5)
- MRPL41 (mitochondrial ribosomal protein L41)
- RPP21 (ribonuclease P subunit p21)
- MRPS11 (mitochondrial ribosomal protein S11)
- RNF114 (ring finger protein 114)
- SCO2 (synthesis of cytochrome C oxidase 2)
- PAFAH1B3 (platelet activating factor acetylhydrolase 1b catalytic subunit 3)
- PFN1 (profilin 1)
- LGALS3BP (galectin 3 binding protein)
- NDUFB9 (NADH:ubiquinone oxidoreductase subunit B9)
- MRPL24 (mitochondrial ribosomal protein L24)
- PHPT1 (phosphohistidine phosphatase 1)
- CIAO2B (cytosolic iron-sulfur assembly component 2B)
- FES (FES proto-oncogene, tyrosine kinase)
- BLVRB (biliverdin reductase B)
- TMEM256 (transmembrane protein 256)
- TMEM258 (transmembrane protein 258)
- RPS14 (ribosomal protein S14)
- THOC6 (THO complex subunit 6)
- NDUFS8 (NADH:ubiquinone oxidoreductase core subunit S8)
- NDUFA13 (NADH:ubiquinone oxidoreductase subunit A13)
- ATOX1 (antioxidant 1 copper chaperone)
- ECI1 (enoyl-CoA delta isomerase 1)
- SELENOM (selenoprotein M)
- ZMPSTE24 (zinc metallopeptidase STE24)
- BLOC1S1 (biogenesis of lysosomal organelles complex 1 subunit 1)
- PSMB3 (proteasome 20S subunit beta 3)
- PKIG (cAMP-dependent protein kinase inhibitor gamma)
- TNNT1 (troponin T1, slow skeletal type)
- COX7A2 (cytochrome c oxidase subunit 7A2)
- RPL11 (ribosomal protein L11)
- NDUFS5 (NADH:ubiquinone oxidoreductase subunit S5)
- TIMM8B (translocase of inner mitochondrial membrane 8 homolog B)
- TIMM10 (translocase of inner mitochondrial membrane 10)
- OAZ1 (ornithine decarboxylase antizyme 1)
- MYL12B (myosin light chain 12B)
- ZNRD2 (zinc ribbon domain containing 2)
- PRRX2 (paired related homeobox 2)
- RNASE1 (ribonuclease A family member 1, pancreatic)
- NAA38 (N-alpha-acetyltransferase 38, NatC auxiliary subunit)
- SNRPD2 (small nuclear ribonucleoprotein D2 polypeptide)
- PRAF2 (PRA1 domain family member 2)
- YIF1A (Yip1 interacting factor homolog A, membrane trafficking protein)
- MZT2B (mitotic spindle organizing protein 2B)
- IFITM3 (interferon induced transmembrane protein 3)

Decreased expression (23):
BCLAF1, PLBD2, KCNH2, ASPM, PNN, TM2D2, OSMR, WWC2, CALCOCO2, MED4, ATP6V1C2, SP3, NAGPA, HNRNPA2B1, SLC44A1, RIC8A, TUT4, ATP1B3, CTC1, MCMBP, PIK3IP1, TUBB6, IL31RA

Gene list: BE-25-UR78_0.1uM
Dose=0.1uM, Tpca-1, IKK-2 (IKK-beta) Inhibitors targeting CHUK, IKBKB (Novartis, 9903786)
Link: https://pubchem.ncbi.nlm.nih.gov/compound/9903786
